Perturbed factor: TFAP2C (DataSet_01_53)
Organism: Homo sapiens
Source: KnockTF
Method: differential expression after knockdown or knockout of a transcription factor or cofactor; direction is not given

Most changed genes, in the source's order (500):
MALL, MX2, GPX2, CEACAM6, ABCC3, CLDN1, LAMC1, TNFRSF21, LCN2, KRT86, CFB, CXCL8, TFAP2C, IGFBP5, SPRR3, MGP, MFGE8, RND3, NCAM2, TSPAN9, SERPINA3, MYB, CA2, CEACAM5, RHOQ,
HEY2, NAV2, CSRP1, LYPD3, IFIT2, COL5A2, FER1L4, EFHD1, TMCO1, NFE2L3, WDFY1, ACKR2, SOX9, TENT5C, SAMD9L, SAMD9, RASD1, GDF15, ADCY1, ASCL2, LAMP3, ANKRD1, TGFBI, SGCG, LGALS1,
CA5B, RBPMS2, SUSD2, MAFB, GABBR2, GSTM2, S100P, RET, CAPN9, TGM2, PPP1R3C, APOD, SH3D19, EDN1, TIMP1, FAM234B, SLC2A6, CRABP2, TUBB3, GRM4, RAI14, SPDEF, ODZ3, GPR37, CNN2,
PLPP1, LGALS9, LOXL4, PDLIM1, SOCS2, MRFAP1, CGN, ERRFI1, ARHGDIB, GBP1, IFIT3, KCNJ8, FGD3, CLDN23, CAMK2N1, CCN2, TAGLN, WARS1, PGM5, H4C8, EPAS1, BAG3, DCBLD2, PLA2G10, ZFP36L1,
SERPINH1, CXCL16, ADM, ARL14, TNS3, CREB3L2, EVL, UGT1A6, SPRR1A, PIM1, H19, PITX1, S100A6, ZSWIM4, WIPI1, ALDH1A3, SLC39A6, GBP4, NTN4, ADAMTS19, PARP4, TNFSF10, MUC20, RASL11B, GPRC5A,
BAIAP2L1, VGLL1, PFKFB3, RGS16, EGR1, MOV10, UBE2E3, GLDC, IFI44L, SNCG, ZBP1, ESR1, LGALS3BP, COBLL1, MXD1, FSCN1, ARRB1, TSPAN3, CCL5, DEPTOR, OAF, MTMR6, CXCL10, ZHX2, DNAAF1,
ANXA1, LAMP1, ITM2C, RSAD2, MGST3, ALDOC, CD276, KRT17, HLA-H, MB, CST6, BIRC3, TTYH3, HSH2D, ALDH3A1, CLIC3, CSAD, FKBP4, SUSD3, PAPSS2, CCN1, LYSMD2, PCDH17, NABP1, RERG,
KRT7, EIF4B, CARD10, MDK, KLF6, HLA-DRA, PXYLP1, ELAPOR1, IFI27, BATF2, TMEM97, SLC45A3, SLC27A2, LRP1B, TYMS, OPN3, MMD, MAL2, HLA-DPA1, ATP6V1B1, LY6H, ELF4, SPRED1, HLA-F, NELL2,
DDIT4, HCP5, HELZ2, SOX4, PAM, OLFML3, ETF1, TH, PALLD, STX11, XPR1, REG4, SLC29A3, IGSF3, HSPB8, CLDN9, RAMP3, CTSH, CALCR, ACOX2, CAPN13, IGFBP3, GNG12, RAF1, RTP4,
F2RL1, PFKM, MICB, ID1, LARP6, TXNRD1, MRPL36, H1-10, REEP1, ITPRID2, TFRC, TSLIG3A, PHLDA1, PIK3C2B, RPL4, GSTM1, NCOA7, REEP6, NUAK2, IFI44, GADD45B, FYCO1, KLF2, BCAR3, PCDH19,
MYEOV, PDLIM7, ALDH3B2, TP53INP1, FUT4, SLC31A2, CXCL12, ANXA2P1, TENT5A, IRAK2, DYNLL2, ISG20, NMD3, RPL22, HCK, SLC35F2, STK39, DBN1, PSMB9, PLEKHO1, FBXO32, CCDC74A, KREMEN2, RELB, EHD4,
KAZALD1, RLN2, SLC16A6, APP, FBXO6, IRS2, HACD1, GDAP2, VMP1, S100A10, RRAS, SLC2A1, ADAM2, ABCC5, S100A11, SLC25A40, H1-2, PGM1, SFXN1, ANKRD9, SLC41A2, DHRS7, GPNMB, EFNB2, ALDH4A1,
FHL2, RASGRP1, ENC1, UST, CASP7, H2AC18, CDH18, IFIH1, JPT1, WDR19, LEPROT, SLC9A1, PRSS8, LRP11, RPL23A, TMEM51, PXMP2, CBLB, CLN3, DHRS3, CRY2, CERS6, IRF1, TNFRSF12A, LXN,
CAVIN1, MSMB, ATAD2, TIMP2, TUFT1, RAB30, UPK1A, LCP1, TAP1, NUCB2, HEBP1, LOC284379, TRIB1, MYADM, CCL26, EEF2, SCIN, TMSB4X, MCEE, AUH, SUSD1, CRISPLD2, S100A9, ANXA2, UNC93B1,
CAB39, WRAP73, MCM2, ZMYND15, DYNC2I2, SLC24A3, SPTBN1, STAT2, TAX1BP3, EEF1G, IMMP2L, OPTN, GALNT12, PITPNM1, RPS6KA5, AHCY, RPL13A, HMGN2, RBM24, RGL1, H3C10, LOC728643, ACTA2, LIN7A, FOXC1,
ACTR3, CIRBP, DEGS2, SLC15A3, BNIPL, H4C3, SLC25A42, PTK6, LOXL1, GNE, LY6E, S100A14, TRIM47, CUEDC1, RAB8B, RAMP1, ST8SIA6, HTRA1, RPS4X, TLE4, ME1, LAMP2, BIK, PPARG, PHLDA3,
CD63, RPS9, GPT2, RRM2, E2F2, PSCA, ST3GAL5, FBL, TACSTD2, CDT1, HPS3, SORT1, MAP3K20, CEBPA, ZYX, POLR2A, AGR2, SERPINB1, RPL17, TRAM1, PAICS, RIGI, SATB2, MR1, HLA-A,
DCXR, PTPRE, PARP9, OTUD4, DUSP5, PPIC, DAPK1, ARFIP1, PREX1, LYSMD4, PDE1A, SYTL4, GFPT2, ID2, FAM89A, ACOT9, LOC93622, TGFBR2, RPS2, AMOT, SYPL1, ST14, CDK6, SPOCD1, PARP10,
GNL3L, ATOX1, TGFA, TMEM123, SNX24, HMGB3, PHLDB1, CKAP4, MRPS27, RABEP1, SNAI2, SYT1, RRAGA, OAS1, TRMT5, KRT19, PPP3CB, DVL3, KTN1, MVP, KLK6, ZFAND3, GALNT18, RNF150, ZDHHC8,
UCP2, ARL8B, RGS22, SLC25A23, PACSIN1, PTMS, BOK, TOR1A, C1QTNF6, CMYA5, PTPRF, RRAGD, EPHA1, CCP110, IKBKE, ANXA8, P2RX4, TM7SF2, SLC37A4, EFNA1, RHOG, NUAK1, NBPF10, USP13, IGFBP6
